Organism: Homo sapiens
Source: Harmonizome dataset LINCS L1000 CMAP Signatures of Differentially Expressed Genes for Small Molecules
Set type: small molecule perturbation
Association: gene-small molecule associations by differential expression of gene following small molecule perturbation
Measurement: gene expression by L1000 assay

Increased expression (81):
- 1060P11.3
- ADRB2 (adrenoceptor beta 2)
- ANK3 (ankyrin 3)
- ANKRD10 (ankyrin repeat domain 10)
- AQP9 (aquaporin 9)
- ARG1 (arginase 1)
- BASP1 (brain abundant membrane attached signal protein 1)
- BIRC3 (baculoviral IAP repeat containing 3)
- BTG1 (BTG anti-proliferation factor 1)
- BTG2 (BTG anti-proliferation factor 2)
- CCL20 (C-C motif chemokine ligand 20)
- CDK14 (cyclin dependent kinase 14)
- CHI3L1 (chitinase 3 like 1)
- CITED2 (Cbp/p300 interacting transactivator with ED-rich tail 2)
- CLEC11A (C-type lectin domain containing 11A)
- CPM (carboxypeptidase M)
- CRABP2 (cellular retinoic acid binding protein 2)
- CTH (cystathionine gamma-lyase)
- DDIT4 (DNA damage inducible transcript 4)
- DDX3Y (DEAD-box helicase 3 Y-linked)
- DUSP2 (dual specificity phosphatase 2)
- EIF1AY (eukaryotic translation initiation factor 1A Y-linked)
- ENPP2 (ectonucleotide pyrophosphatase/phosphodiesterase 2)
- FLG (filaggrin)
- FOXO3 (forkhead box O3)
- GALNT12 (polypeptide N-acetylgalactosaminyltransferase 12)
- GARRE1 (granule associated Rac and RHOG effector 1)
- GATA3 (GATA binding protein 3)
- GDF15 (growth differentiation factor 15)
- H2BC8 (H2B clustered histone 8)
- HAL (histidine ammonia-lyase)
- HCAR3 (hydroxycarboxylic acid receptor 3)
- HK2 (hexokinase 2)
- HTATIP2 (HIV-1 Tat interactive protein 2)
- IGF1 (insulin like growth factor 1)
- IL1R2 (interleukin 1 receptor type 2)
- KAT6B (lysine acetyltransferase 6B)
- KCTD12 (potassium channel tetramerization domain containing 12)
- KDM3A (lysine demethylase 3A)
- KDM5D (lysine demethylase 5D)
- LOC100505650
- MT1E (metallothionein 1E)
- MT1F (metallothionein 1F)
- MT1G (metallothionein 1G)
- MT1H (metallothionein 1H)
- MT1HL1 (metallothionein 1H like 1)
- MT1M (metallothionein 1M)
- MT1X (metallothionein 1X)
- MT2A (metallothionein 2A)
- MYLIP (myosin regulatory light chain interacting protein)
- MYOF (myoferlin)
- NEFL (neurofilament light chain)
- NELL2 (neural EGFL like 2)
- PLPP3 (phospholipid phosphatase 3)
- PNMA8A (PNMA family member 8A)
- PRNP (prion protein (Kanno blood group))
- PYCARD (PYD and CARD domain containing)
- RPS4Y1 (ribosomal protein S4 Y-linked 1)
- SAT1 (spermidine/spermine N1-acetyltransferase 1)
- SCGB2A1 (secretoglobin family 2A member 1)
- SCGB2A2 (secretoglobin family 2A member 2)
- SGK1 (serum/glucocorticoid regulated kinase 1)
- SLC39A6 (solute carrier family 39 member 6)
- SLC5A3 (solute carrier family 5 member 3)
- SMC1A (structural maintenance of chromosomes 1A)
- SOD2 (superoxide dismutase 2)
- SOX17 (SRY-box transcription factor 17)
- TBC1D9 (TBC1 domain family member 9)
- TBX2 (T-box transcription factor 2)
- TFAP2A (transcription factor AP-2 alpha)
- TIAM1 (TIAM Rac1 associated GEF 1)
- TNIP1 (TNFAIP3 interacting protein 1)
- TSC22D1 (TSC22 domain family member 1)
- TSC22D3 (TSC22 domain family member 3)
- TTC3 (tetratricopeptide repeat domain 3)
- VAV3 (vav guanine nucleotide exchange factor 3)
- VTCN1 (V-set domain containing T cell activation inhibitor 1)
- WDR45 (WD repeat domain 45)
- WIF1 (Wnt inhibitory factor 1)
- WNT5A (Wnt family member 5A)
- XIST (X inactive specific transcript)

Decreased expression (66):
ABAT, AGT, ALOX5, ANXA2P2, ANXA3, AP2B1, ARF6, ARPP19, BEX3, CCN1, CDC25A, CEACAM5, CEACAM6, CKLF, DCK, DDA1, EIF2S3, EIF5A, FCGBP, FDFT1, FHL2, GABPB1, GATM, GLS, GUCY1A1,
H4C3, HBEGF, HOMER3, HS3ST1, ID1, IGHM, JPT1, KRT13, KRT4, KRT6B, LAMC2, LAPTM4B, LCN2, LYZ, MALL, MGP, MN1, MSMO1, NDN, NPY1R, PIP, PRKCB, PRSS2, REG1A, RRS1,
S100A10, S100A2, SDC2, SERPINB1, SERPINB5, SERPINE2, SFTPB, SPATS2L, SPRR1A, SPRR3, TACC1, THBS1, TPBG, TSPAN13, TUBB2A, WASF1

Gene list: BRD-K02708799_GSK-1059615_SKBR3_3_h_3.33_um
